Organism: Homo sapiens
Source: LncRNA2Target, expression changes after lncRNA knockdown or overexpression

Genes that go up (73):
AGAP11 ANKRD26P3 ARHGAP42P2 ARHGAP8 ATP5MFP1 BSN-AS1 CCR5 CNTNAP5 EYA2 FMO1 GAPDHP64 GEMIN2P2 HAUS6P3 HDAC9 HMGN2P7 HOATZ HSP90B3P IL32 IL9RP4 INSC IQCF6 LINC00393 LINC01096 MIR10B MIR1296
MIR3609 MIR4304 MIR4672 MIR548AT MIR615 MIR6780B MIR6882 MTMR10 NAMA NR1D1 ODF4 P4HA3-AS1 PCMTD1P7 PDCD5P2 PHB1P21 PLA2G4C-AS1 PMS2P11 PPIAP87 PTGES3L-AARSD1 RFX8 RHBDF1P1 RHOT1P2 RN7SKP17 RN7SL396P RNA5SP118
RNA5SP493 RNU6-1206P RNU6-1231P RNU6-795P RNU6-869P RNY1P4 RPL12P49 RPL18P11 RPL26P30 RPS29P14 RUBCNL SEPTIN2P1 SIGLEC18P SIRPB3P SMIM36 STX8P1 SUB1P3 SYNE1-AS1 TBC1D3D TUFT1 UBE2F-SCLY WDR45BP1 ZNF329

Genes that go down (6):
- EEF1A1P8 (eukaryotic translation elongation factor 1 alpha 1 pseudogene 8)
- SAMD10 (sterile alpha motif domain containing 10)
- SERPIND1 (serpin family D member 1)
- PCSK1 (proprotein convertase subtilisin/kexin type 1)
- ZNF575 (zinc finger protein 575)
- LINC01521 (long independently transcribed non-coding RNA 1521)

Experiment: SLNCR1 experiment 273
